Ticlopidine-223 mg/kg in CMC-Rat-Liver-3d
Rattus norvegicus, Enrichr library DrugMatrix

Set type: genes differentially expressed in rat or human cells and tissues after a compound
Resource: https://ntp.niehs.nih.gov/drugmatrix/

Up-regulated or higher (301):
Abat, Abcb11, Abcb6, Abcc2, Abcc3, Acaa1b, Acaa2, Acads, Acadvl, Acat1, Adh4, Agt, Aifm1, Ak3, Akr1a1, Akr7a3, Aldh6a1, Alkbh3, Amfr, Anapc5, Ankrd46, Ap2m1, Apoa1, Apoa2, Arhgef12,
Atp5f1a, Atp5f1c, Atp5f1d, Atp5mc1, Atp5po, Babam1, Bckdhb, Bnip3l, Bri3, Bsg, C13h1orf115, C1qbp, C5h1orf50, Ca5a, Cavin3, Ccs, Cd74, Cdip1, Cdv3l1, CES5, Cfl1, Cidea, Cisd3, Cldn3, Clic2,
Clu, Col18a1, Comtd1, Cope, Cops4, Cops6, Copz1, Cpn1, Cpped1, Cpt1a, Cr1l, Creg1, Csad, Cuta, Cxcl9, Cyp2c6, Cyp2f4, Cyp3a18, Cyp3a23-3a1, Ddc, Decr1, Dhrs1, Dhrs3, Diaph1, Dnpep,
Dpp4, Dus1l, Dynll2, Ebpl, Echdc2, Echs1, Eci3, Eef1g, Eef2, Ei24, Eif3g, Eif3h, Eif4ebp1, Emc10, Emc3, Enpp2, Ephx1, Esd, Etf1, Etfb, Ethe1, Exosc5, Fabp1, Fads1, Fads2,
Fah, Fahd2a, Fbxw5, Fkbp11, Fmo5, Foxa2, Ftcd, Fth1, Furin, Gamt, Gars1, Gcgr, Gclm, Gdf15, Glyatl2, Gmppa, Gne, Grhpr, Gsr, Gsta2, Gstm1, Gsta3, Gstp1, Gstt1, Gstt3, Haao,
Hadhb, Hcfc1r1, Herpud1, Hmgn1, Hnrnpm, Hsd17b2, HSD3B, Immt, Ip6k1, Irak1, Isyna1, Ivd, Jade1, Kdelr1, Klf9, Lamp1, Larp4b, Ldhd, Lgals8, Lman1, LOC364802, Lrpprc, Macrod1, Masp2, Med25,
Mgmt, Mif, Mlec, Mocs1, Mpnd, Mpp1, Mpst, Mrpl16, Mrpl28, Mrps12, Mrps16, Mrps35, Mtarc2, Mxd4, Napa, Ncln, Ndufa3, Ndufb10, Ndufb7, Ndufs7, Ninj1, Nipsnap3a, Nit1, Nme2, Nomo1,
Npepl1, Nqo1, Ola1, Orm1, Os9, Osgin1, Oxa1l, P4hb, Pabir1, Pacc1, Pbld1, Pccb, Pfkfb1, Pgam1, Pgap2, Pgls, Pgrmc1, Pigr, Plbd2, Plec, Plin3, Plpp2, Pmpca, Pnpla2, Pold4,
Pon1, Prdx1, Prdx2, Prelid1, Proc, Psat1, Psma4, Psmb3, Psmb7, Psmc1, Psmc4, Psmd2, Psmd4, Psme1, Psme2, Psme4, Ptgr1, Pxmp2, Pyroxd2, Rack1, Rbbp7, Rbis, Reep6, Retsat, Rex1bd,
Rexo2, RGD1561181, RGD1564906, Rnf10, Rpl10, Rpl10a, Rpl12, Rpl23, Rpl29, Rpl32, Rpl39, Rps10, Rps11, Rps15, Rps19, Rps3a, Rps5, Rps6, Rps8, Rpsa, Scarb1, Sdf4, Sds, Selenbp1, Selenoi,
Serpina3n, Serping1, Slc22a1, Slc22a18, Slc22a7, Slc25a10, Slc25a30, Slc37a4, Slc38a4, Slc39a4, Slc48a1, Slc6a13, Sod1, Stap2, Stard10, Stmn1, Suclg1, Sulf2, Tcea3, Tcp1, Timm13, Tmed9, Tmem134, Tmem150a, Tmem176a,
Tmem205, Tmem223, Tpsb2, Trap1, Trappc1, Trappc6a, Tsen34, Tst, Txn1, Ugdh, Ugp2, UGT1A6, Upb1, Urah, Urod, Use1, Vtn, Wbp1l, Wbp2, Wdr18, Wdr83os, Wfdc2, Wsb2, Xylb, Zeb1

Down-regulated or lower (299):
Ndufb8, Aldh3a2, Manf, Lyve1, Popdc2, Prodh1, Selenof, Tfrc, RGD1565889, H1f0, Cxcl12, Map4k3, Phb2, RGD1309362, G6pc1, Prph, Vps25, Ostf1, Sec22b, Timm8a1, Nptxr, Serpina10, Cela1, Idi1, Tsc22d1,
Icam1, Srsf5, Cyp2e1, Eif2s2, Macroh2a1, Insig2, Slc19a2, Cyp7a1, Ang, Cideb, Hspa8, Rps17, Acsl4, Cyp2a2, Isca2, Akr1d1, Stac3, Oas1k, Prdx4, Slc38a2, Alas2, Bcas2, Alad, Adhfe1, Mbl1,
C4bpa, Atp1b1, Fasn, Dhtkd1, G0s2, Nfe2l2, Sparc, Tsku, Carhsp1, Pfdn5, Lipc, Igfbp3, Agxt2, Hmga2, Rpl6, Fgb, Hspb8, Cfi, Btg2, Acadm, Nrep, Pnp, Slco1a1, Apoc1, Tubb4b,
Ece1, Zfhx4, Timm10, Anxa1, Zfand6, Prodh2, Sigmar1, Spp2, Lsr, Cycs, Slc2a2, Ankrd13c, Acta2, Ccdc80, Rb1, Dnaja2, C3, Zfp36l1, Cisd1, Snw1, Dnase1l3, Hmgcr, C1qa, Anpep, Arl6ip5,
Tbca, Marchf6, Hacd2, Abca8a, Helz2, Txndc12, Sult2a1, Pck1, Gnmt, Hadh, Uox, Ifngr1, Nudt4, Sult1a1, Hsd17b12, Lrp1, Hao2, Crem, Hspa5, Ndufb11, Serpind1, Hebp1, Eif5, Uqcc2, Apcs,
Ibsp, Mtarc1, Adora3, Vps29, Sult1e1, Slc34a2, Pkdcc, Tram1, Serpina3m, Bzw1, Itih4, Tmem256, Gnpnat1, Cd302, Slc25a25, Nsdhl, Acss2, Ca3, Pklr, Msmo1, Fetub, Creld2, C4bpb, Csrp1, Sc5d,
Inmt, Ran, Bmal1, Dmgdh, Mpc1, Eef1b2, Msrb1, Sccpdh, Aadat, Babam2, Plg, Scp2, Psma5, Nae1, Vmp1, Pah, Atp5mf, Slc16a1, Rab38, Cyp2c11, Ldha, Pdia4, Tm9sf2, Mcee, Rarres2,
Khk, Mgst1, Adh1c, Hspe1, Ldhal1, Srd5a1, Cyp2c22, Capn15, Acsl1, Apoa5, Comt, Gck, Cept1, Chka, Akr1c14, Mrpl15, Hp, Cpeb4, Htra1, Tmed2, Lypla1, Pecr, Ppp1r3c, Dpyd, Ttn,
Cdh17, Map2k5, Smim14, Gldc, Vkorc1, Tmed7, Tyrobp, Cyp1a2, Serp1, Tagln2, Glod5, Nek7, Kdelr2, Uba2, Baat, Cyp51, Mvd, Phlda3, Rnls, Avpr1a, Nit2, Otc, Pnrc1, Gckr, Asgr1,
Ttc13, Amacr, Mal2, Glul, Tspan12, Enpep, Sar1b, LOC120101643, Ndfip1, Vdac2, Id2, Pttg1ip, Rheb, Selenop, Ppif, Tmem50a, RGD1565157, Serpina3c, LOC685548, Tat, Pmvk, Atf3, Cops9, Uso1, Rnase4,
Pdia5, Dapk1, Cox7b, Npc2, Gdi2, Fcna, Hsd17b6, Mtch2, Rbp1, Kynu, Notch2, Nlgn2, Ccl6, Gfm1, Puf60, Rdh11, C18h18orf32, Cth, Lamp2, Lcat, Cdo1, Col4a1, Rida, Bet1, Hrg,
Tm4sf4, Ppa1, Adtrp, Sub1, Atp5mc3, Gchfr, Dgat2, Dstn, Rbm39, Acly, Ahcy, Azgp1, Pon2, Cpb2, Alb, Bkgd, Cdc50a, SULT1C1, Gbe1, HIST1H4B, Itm2c, Sdhd, Clpx, Ctsh
